CPC009 MCF7 6H-BRD-K18861610-10.0
Homo sapiens, Enrichr library LINCS L1000 Chem Pert

Set type: genes differentially expressed after treatment with a drug or compound
Resource: https://clue.io/

Up-regulated or higher (51):
- ADCY2 (adenylate cyclase 2)
- ADPRH (ADP-ribosylarginine hydrolase)
- ADRA1A (adrenoceptor alpha 1A)
- AK2 (adenylate kinase 2)
- ALDH4A1 (aldehyde dehydrogenase 4 family member A1)
- ALMS1 (ALMS1 centrosome and basal body associated protein)
- APEH (acylaminoacyl-peptide hydrolase)
- APOC4 (apolipoprotein C4)
- ARHGEF17 (Rho guanine nucleotide exchange factor 17)
- ARTN (artemin)
- ATF2 (activating transcription factor 2)
- BMAL1 (basic helix-loop-helix ARNT like 1)
- BRD4 (bromodomain containing 4)
- BTBD7 (BTB domain containing 7)
- C2 (complement C2)
- C6orf120 (chromosome 6 open reading frame 120)
- C6orf62 (chromosome 6 open reading frame 62)
- CAPZB (capping actin protein of muscle Z-line subunit beta)
- CARMIL1 (capping protein regulator and myosin 1 linker 1)
- CCDC25 (coiled-coil domain containing 25)
- CCNH (cyclin H)
- CCR9 (C-C motif chemokine receptor 9)
- CDKN2A (cyclin dependent kinase inhibitor 2A)
- CDS2 (CDP-diacylglycerol synthase 2)
- CDV3 (CDV3 homolog)
- CFH (complement factor H)
- CIB2 (calcium and integrin binding family member 2)
- CLN5 (CLN5 lysosomal BMP synthase)
- CYP2W1 (cytochrome P450 family 2 subfamily W member 1)
- DCAF8 (DDB1 and CUL4 associated factor 8)
- DPY19L2P2 (DPY19L2 pseudogene 2)
- ECD (ecdysoneless cell cycle regulator)
- ESR1 (estrogen receptor 1)
- FAM53B (family with sequence similarity 53 member B)
- FBXO9 (F-box protein 9)
- FKBP1A (FKBP prolyl isomerase 1A)
- GRIK1 (glutamate ionotropic receptor kainate type subunit 1)
- H1-6 (H1.6 linker histone, cluster member)
- H2BC8 (H2B clustered histone 8)
- HLTF (helicase like transcription factor)
- IGHM (immunoglobulin heavy constant mu)
- ITGA8 (integrin subunit alpha 8)
- ITSN1 (intersectin 1)
- KNOP1 (lysine rich nucleolar protein 1)
- LAMP5 (lysosome associated membrane protein 5)
- MACIR (macrophage immunometabolism regulator)
- NMT1 (N-myristoyltransferase 1)
- PRAF2 (PRA1 domain family member 2)
- RERGL (RERG like)
- SPATA6 (spermatogenesis associated 6)
- UTP25 (UTP25 small subunit processome component)

Down-regulated or lower (43):
- ATP8A1 (ATPase phospholipid transporting 8A1)
- CCND3 (cyclin D3)
- DDX31 (DEAD-box helicase 31)
- SOX11 (SRY-box transcription factor 11)
- NCR1 (natural cytotoxicity triggering receptor 1)
- BBIP1 (BBSome interacting protein 1)
- ADAMTS8 (ADAM metallopeptidase with thrombospondin type 1 motif 8)
- CNTLN (centlein)
- EGOT (eosinophil granule ontogeny transcript)
- BDH2 (3-hydroxybutyrate dehydrogenase 2)
- ANK2 (ankyrin 2)
- CCP110 (centriolar coiled-coil protein 110)
- HDC (histidine decarboxylase)
- XK (X-linked Kx blood group antigen, Kell and VPS13A binding protein)
- TUBB6 (tubulin beta 6 class V)
- ALDH6A1 (aldehyde dehydrogenase 6 family member A1)
- TANC2 (tetratricopeptide repeat, ankyrin repeat and coiled-coil containing 2)
- KDM4B (lysine demethylase 4B)
- PTPN21 (protein tyrosine phosphatase non-receptor type 21)
- INO80B (INO80 complex subunit B)
- BCR (BCR activator of RhoGEF and GTPase)
- CD7 (CD7 molecule)
- CNOT8 (CCR4-NOT transcription complex subunit 8)
- CDX1 (caudal type homeobox 1)
- PKLR (pyruvate kinase L/R)
- CCNC (cyclin C)
- HNRNPL (heterogeneous nuclear ribonucleoprotein L)
- CPNE3 (copine 3)
- CASP1 (caspase 1)
- PGAM1 (phosphoglycerate mutase 1)
- IPO7 (importin 7)
- TDRD3 (tudor domain containing 3)
- CD58 (CD58 molecule)
- STAMBP (STAM binding protein)
- XPNPEP2 (X-prolyl aminopeptidase 2)
- CACNA1I (calcium voltage-gated channel subunit alpha1 I)
- ASGR1 (asialoglycoprotein receptor 1)
- KLHL27 (kelch like family member 27)
- CMPK1 (cytidine/uridine monophosphate kinase 1)
- CD53 (CD53 molecule)
- MAGEB2 (MAGE family member B2)
- BEX4 (brain expressed X-linked 4)
- CD55 (CD55 molecule (Cromer blood group))
